CDK4 CPC004 HCC515 24H:BRD-K72726508-001-01-3:10
Homo sapiens, KEA3, L1000FWD kinase drug targets library

Content: genes that change under drugs that target the kinase (L1000)

Genes (464):
A2M, ABCC4, ABCG2, ACAT1, ACP5, ACSL3, ADD3, ADGRG2, ADH1C, ADK, AGA, AGTPBP1, AK1, ALDH1A2, ALG8, AMD1, AMFR, AMIGO2, AMOTL2, ANG, ANK3, ANO1, ANXA1, ANXA4, AP3D1,
APOA1, APOB, APOC1, APOLD1, AREG, ARG1, ARHGAP29, ARMCX2, ARMCX6, ARPP19, ASNS, ASS1, ATF5, ATP2B4, BASP1, BAZ1A, BCL2A1, BHMT2, BIK, BIN1, BMP2, BPI, C4BPA, CA1, CAMP,
CAP2, CAPN2, CASP7, CAV2, CBS, CCDC47, CCDC86, CCL2, CCL20, CCND2, CCNG2, CCNI, CD14, CD177, CD24, CD320, CD40, CD53, CD9, CDC42, CDKN1B, CDKN2A, CEACAM1, CELF2, CEMIP,
CEP170, CES1, CHAC1, CHMP4A, CIRBP, CITED2, CKAP4, CLCA1, CLCN4, CLEC11A, CLEC2B, CLPTM1, CNTNAP2, COG7, COL4A2, COL4A3, COL4A5, COL7A1, CPM, CPT1A, CPVL, CRCT1, CREB3L2, CRELD2, CRIP1,
CRIP2, CRNN, CRYAB, CST7, CTSH, CXADR, CXCL10, CXCL13, CXCL9, CYP1B1, CYP51A1, DCN, DDX3Y, DENND1B, DEPTOR, DHRS2, DHRS3, DKK1, DLC1, DMAC2L, DMD, DNAJA3, DNASE1L3, DOK5, DPYSL3,
EDF1, EDNRA, EDNRB, EEF1A2, EEIG1, EIF1AY, EIF4EBP1, EIF5, EIF5B, ELF3, EMP1, EMP2, ENO2, EREG, ESR1, FABP1, FADS1, FASTKD5, FCER1G, FCGR3B, FCN1, FGFR3, FGFR4, FGG, FGL2,
FLRT2, FN1, FOSL1, FPGS, FPR1, FXYD3, FXYD5, FXYD6, FYB1, GALNT10, GATA3, GATA6, GBP1, GJA1, GK, GLA, GLUL, GNG11, GNLY, GPM6B, GPRC5B, GPX4, GRB10, GREM1, GSE1,
GSPT1, GZMA, GZMB, H1-10, H2AC6, H2AZ2, H2BC21, HACD1, HBB, HCK, HEPH, HERC6, HES1, HGSNAT, HIP1R, HIPK2, HLA-B, HLA-C, HLA-DQA1, HLA-F, HMGA1, HMGCR, HMGCS2, HMGN1, HMGN4,
HMOX1, HPGD, HSD11B1, HSP90B1, ICA1, ID1, IDI1, IDUA, IFI30, IFI44, IFIT1, IGF1, IGFBP3, IL13RA2, IL2RB, IL32, INHBB, INHBE, IRF8, ISG15, ISLR, ITGAM, ITGBL1, JCHAIN, JUN,
JUND, KCNJ16, KDM5D, KIF20A, KIF2C, KLF2, KLF5, KLF6, KLHL9, KLK10, KLK11, KLK13, KLK6, KLK8, KRT17, KRT4, KRT5, LACTB2, LAMC1, LCN2, LCP1, LEF1, LGALS4, LMNA, LTBP1,
LTF, LUM, MAB21L2, MAF, MAGEA3, MAGEA6, MAMLD1, MAN1A1, MAP2K6, MAPT, MARCKSL1, MBOAT7, MET, METRN, MID1IP1, MLF1, MMP12, MMP8, MMP9, MNDA, MREG, MSMB, MSMO1, MSRB1, MSX1,
MT1M, MUC1, MYO5C, MYO6, NAA15, NCAM1, NDNF, NFIB, NIBAN1, NKG7, NMU, NPDC1, NPTX2, NPY1R, NQO1, NR2F2, NRN1, NTRK2, NUSAP1, OAS2, ORM1, P2RY14, PAGE4, PBX3, PDE10A,
PDGFA, PDGFD, PDIA4, PDPK1, PDZK1IP1, PENK, PER3, PFKL, PGLS, PHGDH, PHLDA1, PHYH, PIK3R1, PIN1, PKN1, PLA2G2A, PLAAT3, PLAT, PLAUR, PLBD1, PLEK, PLK2, PLOD2, PLPP2, POLD4,
PPP2R3C, PRAME, PRC1, PRDX2, PRF1, PRKAR2B, PRKD1, PRRC2C, PRSS2, PRSS3, PRUNE2, PSAT1, PSMB8, PSMB9, QSOX1, RAB40B, RABGAP1, RAP1GAP, RBP1, RGS2, RGS3, RNASE4, RNF128, RNF167, RPS4Y1,
RPS6KA2, RSU1, RUBCNL, S100A11, S100A8, S100A9, SASH1, SAV1, SCAF11, SCD, SCNN1A, SCNN1B, SCRN1, SDC2, SDF2L1, SEL1L3, SELENOP, SEMA3C, SEMA6A, SERINC5, SERPINA1, SERPINB1, SERPINB2, SERPINF1, SET,
SH3BP4, SHMT2, SLA, SLAMF8, SLC16A1, SLC25A6, SLC26A2, SLC26A3, SLC27A2, SLC2A1, SLC2A5, SLC46A3, SLC5A6, SLC7A11, SMC1A, SMURF2, SNRPA1, SOS2, SPAG4, SPARCL1, SPON1, SPTBN1, SPTSSA, SQLE, SQSTM1,
SRP72, SRPRA, STAP2, STC2, STK26, STK39, STOM, SULF1, SYBU, SYNJ2, SYNM, TBC1D16, TBC1D4, TBC1D9, TBX3, TENT5A, TES, TFRC, TGFBI, TGFBR3, TGM2, THBS2, THBS4, THOC2, TIMP3,
TIPARP, TM4SF1, TMEM45A, TMEM97, TMPRSS3, TNFSF10, TOP1, TOP2A, TP53, TP53I3, TPBG, TPM1, TRIM24, TSC22D3, TSPAN13, TSPYL5, TTTY15, TXN, UBE2E3, UBN1, UCHL1, UFM1, UGT2B28, UPP1, USP9Y,
VAT1, VAV3, VPS28, VTCN1, VWA8, WNT5A, XIST, YME1L1, ZBTB18, ZDHHC13, ZG16, ZMAT3, ZMIZ1, ZSCAN18
